ARID3A
Homo sapiens, Harmonizome dataset CM4AI KOLF21J CRISPRi Gene Perturbation Atlas

AT rich interactive domain 3A (BRIGHT-like). This gene encodes a member of the ARID (AT-rich interaction domain) family of DNA binding proteins. It was found by homology to the Drosophila dead ringer gene, which is important for normal embryogenesis. Other ARID family members have roles in embryonic patterning, cell lineage gene regulation, cell cycle control, transcriptional regulation, and possibly in chromatin structure modification. [provided by RefSeq, Jul 2008] (NCBI Entrez Gene Database, 1820)

Set type: gene perturbation
Association: gene-gene perturbation associations by differential expression of gene A following perturbation of gene B
Measurement: gene expression by RNA-seq

Increased expression (237):
APLN APOC2 DENND6B IL2RB STMND1 TBC1D28 ERVFRD-1 TTLL8 RLN1 EMP1 RORC SPATA3 UPK3A BIRC3 ADAM2 FGD2 RNF112 NIM1K NMUR2 CCDC152 ADAM29 MMP19 GPR149 GPR179 H3-7
AMPD1 TMEM31 TMEM238L SLC10A6 GSTT4 CYP4A22 PSD2 C11orf87 TKTL2 SSTR5 RPE65 MUC5B PPDPFL OR2J2 CRYGA GARIN4 PTGFR TNFSF4 CPHXL TDO2 OOSP2 FAM216B B3GNT3 FGF6 S100A1
METTL21C G6PC2 TNS4 C9orf152 ASGR2 CCDC197 ZC2HC1B IL18R1 TLE7 IL4 ULBP1 NR1I3 RNF227 LDHAL6B C3orf80 DAO CABP4 STAM SLAMF7 LRRC3C HAO2 PLG H1-6 TMPRSS7 LY6H
TBX10 PARVG GUCY1A1 GPR132 CGB3 PTPRH GARIN1A ENPP7 LRRD1 ASB15 USP26 VWA5B2 MAGEA3 MUC6 SPDYE4 COX4I1 PLVAP HYI RAB44 ACTL10 CCER2 ATP13A4 OR2A25 TBX20 PDILT
NTRK1 SLC25A41 OR14A2 STAB1 DUOX2 ERICH6B ADAM7 SULT2A1 AKNAD1 SLC6A13 CDH19 ODF1 SPATA31E1 CRYBB2 POF1B TP53AIP1 ITGBL1 CFH SPMIP10 OR56A3 C18orf63 NXNL1 CSTA DRD5 FOXE1
GSTA3 IDI2 PLCD4 NYX OR9H1 OPALIN TTC24 ZNF831 NT5DC4 AMN TF OR52K1 SPMAP2L PLA1A SAMD7 TBX1 AICDA ITGB3 CRYBA1 DMRTB1 CIMIP4 REELD1 NUTM2B FOLR3 SPEGNB
HEMGN CD80 HSD11B1 CETP CSF3R LRRC74B CYP2C19 SLC28A3 MAEL SULT1C3 SPNS3 PMP2 IL17F GCSAML PF4V1 PHOSPHO1 OR3A1 PLA2G4E GREM1 ERLN PRRT1B PRKD2 GPR87 PNLDC1 GRPEL1
NEK9 PRODH DNAJC14 INTS10 ZNF385A STUM PLSCR4 GPR183 ENG RHD BDH1 PLP1 KDM2B LIG4 MEIS3 THAP11 KTN1 CATSPERD NIPSNAP3B CRACDL DOK7 LOX CHRNA4 VSTM4 RASL11A
SLC39A14 PCIF1 SEC11C FUNDC1 ZFP62 C10orf105 TRIM11 RFLNB PDYN ALOX12B SNX19 RNPC3 HPGD MEIS1 HSPB2 MEIOB RSPH1 YAE1 PIP4P2 DNAJB5 PDZRN3 PITPNA LRRC47 TMEM170A AKAP19
SLC25A12 MRM1 MRPL34 PA2G4 EVC ELF2 UQCRH LIPA RPL35A ADRA1D TFB1M MNAT1

Decreased expression (105):
RAD21L1, CLCN1, ZNF221, BTBD19, PDF, MAMDC4, ZBTB47, PRB2, FCGR2A, FIBIN, COX7B2, LRRC36, NLRC3, SLC25A45, CRIM1, TMEM217, DPPA3, GPRASP3, CHRNA10, ADIRF, OR2F1, LIX1, PRH1-TAS2R14, THSD8, OTP,
ACP7, RAG1, OPRM1, CTSF, B4GALNT1, MORN5, ACSBG2, EXOC3L1, TRPA1, TTR, SLC52A1, IGSF23, ADGRG1, ZFP28, TMPRSS9, ARID3A, SLC4A10, TRAF5, MRPL48, IL6ST-DT, ITGB4, CYTH3, SLC1A2, PTH2R, SLC31A2,
TACSTD2, CDCA5, CRISPLD2, ZDHHC24, WDR59, UNC5C, RHOV, DBN1, NCK1, CDK17, HTRA1, XKRX, TGM1, CUX1, GREB1L, MTUS1, NSRP1, TRABD2A, NRIP1, ACTG2, GPR3, KLHL15, DRC11, SNX11, CCDC9,
SPTAN1, APOLTP, WRAP73, NAP1L1, RTL6, DOCK3, GPCPD1, SPATC1L, GPX2, HMGCLL1, ANKLE1, ZNF232, IRF3, C6orf62, MYT1, ZNF606, CMTM6, SESN1, GPX3, ADCY6, RSPO2, TC2N, TRMT112, RBM10, MRFAP1L1,
NDNF, UTP6, TFCP2, GTF3C4, COG3
